# AE-03-MJ64_0.1uM

Organism: Homo sapiens
Source: Harmonizome dataset NIBR DRUG-seq U2OS MoA Box Gene Expression Profiles
Set type: drug perturbation
Association: gene-drug perturbation associations by differential expression of gene following drug perturbation
Measurement: gene expression by RNA-seq

Dose=0.1uM, Acetic acid, 2-[4-[[4-(6-methoxy-3-pyridinyl)-5-[4-(trifluoromethoxy)phenyl]-2-thiazolyl]methoxy]-2-methylphenoxy]-, PPARdelta Agonists targeting PPARD (Novartis, 11663931)

Increased expression (5):
APRT, RPLP2, CPA2, IGFBP1, ECH1

Decreased expression (2):
CTDSP2, STK16

Link: https://pubchem.ncbi.nlm.nih.gov/compound/11663931
